# CPC006 CL34 6H-flutamide-28.96

Organism: Homo sapiens
Source: Enrichr library LINCS L1000 Chem Pert
Set type: genes differentially expressed after treatment with a drug or compound
Resource: https://clue.io/

Up-regulated or higher (85):
- ADAM11 (ADAM metallopeptidase domain 11)
- ADRA1A (adrenoceptor alpha 1A)
- AHCY (adenosylhomocysteinase)
- AHCYL2 (adenosylhomocysteinase like 2)
- ALDH6A1 (aldehyde dehydrogenase 6 family member A1)
- ALOX5AP (arachidonate 5-lipoxygenase activating protein)
- APEH (acylaminoacyl-peptide hydrolase)
- ARHGAP26 (Rho GTPase activating protein 26)
- ARHGEF10 (Rho guanine nucleotide exchange factor 10)
- ATG4A (autophagy related 4A cysteine peptidase)
- ATIC (5-aminoimidazole-4-carboxamide ribonucleotide formyltransferase/IMP cyclohydrolase)
- ATP2A3 (ATPase sarcoplasmic/endoplasmic reticulum Ca2+ transporting 3)
- ATP6V0E1 (ATPase H+ transporting V0 subunit e1)
- CACNB2 (calcium voltage-gated channel auxiliary subunit beta 2)
- CAPRIN1 (cell cycle associated protein 1)
- CASP1 (caspase 1)
- CCKAR (cholecystokinin A receptor)
- CCNC (cyclin C)
- CCND2 (cyclin D2)
- CD4 (CD4 molecule)
- CDC42EP1 (CDC42 effector protein 1)
- CLDN3 (claudin 3)
- COPS7B (COP9 signalosome subunit 7B)
- COPS8 (COP9 signalosome subunit 8)
- COPZ1 (coat protein complex I subunit zeta 1)
- CRBN (cereblon)
- CREB1 (cAMP responsive element binding protein 1)
- CTSZ (cathepsin Z)
- CUL9 (cullin 9)
- DOCK6 (dedicator of cytokinesis 6)
- DOCK9 (dedicator of cytokinesis 9)
- DPYSL4 (dihydropyrimidinase like 4)
- DUSP14 (dual specificity phosphatase 14)
- EIF4E (eukaryotic translation initiation factor 4E)
- FLJ42627 (uncharacterized LOC645644)
- GFUS (GDP-L-fucose synthase)
- HESX1 (HESX homeobox 1)
- HLA-F-AS1 (HLA-F antisense RNA 1)
- HNF4A (hepatocyte nuclear factor 4 alpha)
- HSPG2 (heparan sulfate proteoglycan 2)
- HTR3A (5-hydroxytryptamine receptor 3A)
- HUS1 (HUS1 checkpoint clamp component)
- IFNAR1 (interferon alpha and beta receptor subunit 1)
- IGFALS (insulin like growth factor binding protein acid labile subunit)
- IL16 (interleukin 16)
- INF2 (inverted formin 2)
- IPO9 (importin 9)
- JPT2 (Jupiter microtubule associated homolog 2)
- KCNF1 (potassium voltage-gated channel modifier subfamily F member 1)
- KCNJ12 (potassium inwardly rectifying channel subfamily J member 12)
- KCNK5 (potassium two pore domain channel subfamily K member 5)
- L1CAM (L1 cell adhesion molecule)
- L1TD1 (LINE1 type transposase domain containing 1)
- LMO4 (LIM domain only 4)
- LOX (lysyl oxidase)
- LPCAT4 (lysophosphatidylcholine acyltransferase 4)
- MAPRE3 (microtubule associated protein RP/EB family member 3)
- MPP3 (MAGUK p55 scaffold protein 3)
- NPHS1 (NPHS1 adhesion molecule, nephrin)
- NPHS2 (NPHS2 stomatin family member, podocin)
- NPY (neuropeptide Y)
- NRXN2 (neurexin 2)
- OGFOD1 (2-oxoglutarate and iron dependent oxygenase domain containing 1)
- OGT (O-linked N-acetylglucosamine (GlcNAc) transferase)
- PACC1 (proton activated chloride channel 1)
- PATJ (PATJ crumbs cell polarity complex component)
- PGM1 (phosphoglucomutase 1)
- PPIA (peptidylprolyl isomerase A)
- PRKG1 (protein kinase cGMP-dependent 1)
- PRSS23 (serine protease 23)
- PTPN12 (protein tyrosine phosphatase non-receptor type 12)
- PTPN21 (protein tyrosine phosphatase non-receptor type 21)
- PYY (peptide YY)
- SIRT3 (sirtuin 3)
- SLC25A13 (solute carrier family 25 member 13)
- SOX4 (SRY-box transcription factor 4)
- SPDL1 (spindle apparatus coiled-coil protein 1)
- TBX10 (T-box transcription factor 10)
- TESK1 (testis associated actin remodelling kinase 1)
- TPI1 (triosephosphate isomerase 1)
- XPNPEP1 (X-prolyl aminopeptidase 1)
- ZC3H7B (zinc finger CCCH-type containing 7B)
- ZNF93 (zinc finger protein 93)
- ZRSR2 (zinc finger CCCH-type, RNA binding motif and serine/arginine rich 2)
- ZW10 (zw10 kinetochore protein)

Down-regulated or lower (54):
ABCF3, ACSL3, ADGRE5, AHNAK, AKR1C1, ALDH3A2, ALPK3, AMZ2, AP3S2, AQP1, ARHGAP35, ARIH2, ASPM, ATP1B1, B3GALT2, BDH2, BRD3, CA6, CALCOCO1, CCDC106, CDHR1, CEP83, CLCN7, CNOT6, CRIPT,
CSGALNACT2, DAXX, DMAC2L, DRD1, DSG2, EAF2, EED, ENPP4, FAM13A, FKBP4, GATA3, GH1, GNA11, GNPDA1, HACD3, HNRNPL, HOXA11, HPRT1, LINC00588, LINC01565, NALF2, NOTCH1, RAP1GAP, RBM6, SESN1,
SLC25A14, STAT5B, TNFRSF21, TNFRSF4
